# Electrophilic Immunologic Itaconate Derivatives GSE145950 2

Organism: Mus musculus
Source: Enrichr library RNAseq Automatic GEO Signatures Mouse
Set type: genes differentially expressed between conditions of a GEO RNA-seq study

Up-regulated or higher (250):
0610030E20Rik, Acaa1b, Adap2, Aff1, Ang, Anln, Ap2b1, Arel1, Arg2, Arid4a, Atf2, AU019823, B3gnt2, B430305J03Rik, Bcl9, Bfar, Bloc1s1, Brd9, C920009B18Rik, Capn5, Cbx1, Ccdc86, Ccnj, Ccr5, Cd74,
Cd81, Cdca3, Cep57, Cep85, Cerkl, Cetn2, Cfap43, Cfdp1, Cnbd2, Col6a3, Cotl1, Csad, Csf1, Ctla2a, Ctla2b, Ctnna1, Ctsc, Cttnbp2nl, Cxcl11, Cyp4f18, Dab2, Dnaja2, Dyrk1a, Ece1, Eif3e,
Eif3j2, Eif4e3, Eps8l1, Ercc2, Erdr1x, Erh, Erf, F13a1, Fam217b, Far2, Fbrsl1, Fchsd2, Fcrl2, Fignl1, Fmo1, Fnbp4, Foxp4, Fstl1, Furin, Fyn, Gm10045, Gm10110, Gm10275, Gm10288, Gm11362,
Gm12036, Gm12543, Gm14419, Gm15644, Gm15846, Gm17137, GM20503, Gm20696, Gm5148, Gm5575, Gm6039, Gm7666, Gm8083, Gmds, Gnai3, Gpr84, Gramd1a, Hemk2, Hmgn3, Hp1bp3, Htt, Ifi203-ps, Ifi205, Ifi206, Ifi208,
Ifi213, Ifi35, Ifitm1, Iigp1, Il17ra, Il3ra, Il4ra, Impdh2, Ino80, Ipo8, Jag1, Jaml, Jpt2, Klhl18, Lims1, Lin9, Lmo2, Lpar1, Lrrfip2, Ly96, Maco1, Maml2, Marveld1, Me3, Mertk,
Mid1-ps1, Mier1, Mitf, Mmp14, Mndal, Mns1, Mpp7, Ms4a4a, Mt1, Mt2, Mtmr9, Mtus2, Mx2, Myl9, Naa25, Ncf1, Ncoa7, Nlrc5, Nlrp1c-ps, Nme3, Nme4, Nsd3, Oas1c, Ociad1, Olfml2a,
Os9, Otud5, Papolg, Paqr9, Parp9, Pcdhgb5, Pde6a, Pdlim5, Pfkm, Pigs, Plaat3, Pltp, Pnpla1, Ppp1r12a, Pprc1, Prpf4, Psmd7, Ptger1, R3hcc1l, Rab32, Rapgef2, Rarg, Rbm42, Rfc3, Rilpl1,
Rmdn1, Rnf103, Rnf111, Rpl10a, Rpl19-ps11, Rpl26-ps2, Rpl27, Rpl27rt, Rpl30-ps9, Rpl31-ps9, Rpl34, Rpl7a-ps11, Rps23, Rrp8, Rtl8a, Sap18b, Sbno2, Sde2, Serpinb2, Wbp4, Sfr1, Spp1, Ska3, Smarcc2, Snhg11,
Snrnp35, Snrpb2, Snx10, Socs3, Socs7, Spin1, Spmip7, Srrm2, St3gal5, St6gal1, Stag2, Stard8, Svip, Syf2, Syn3, Tasl, Tbc1d4, Tbrg4, Tgfb1, Themis2, Timcc, Tle4, Tmem220, Tnfsf10, Trem2,
Trim21, Trim26, Trim30a, Trit1, Tsacc, Tspan18, Tuft1, Tulp1, Tut1, Uap1, Ucp2, Usb1, Usp42, Vopp1, Vrk1, Wdr43, Xlr, Xrn2, Zc3h15, Zc3h3, Zcchc3, Zfp513, Zhx2, Zmynd15, Znrf1

Down-regulated or lower (250):
Gm4767, Tnfrsf26, Prrg2, Emd, Vps35, Tnpo1, Vps33a, Col4a4, Tiam2, 2510009E07Rik, Tspan5, Ocel1, Rev1, Banp, Arhgef18, Churc1, Naa50, Ccdc91, Dync1li2, Serpinb9, 2610005L07Rik, Pafah2, Cdkn2aip, Ndufc2, Rbbp5,
Lysmd4, Commd9, Serhl, Ccdc126, Ubap1, Atg2b, Acod1, Serpinb1b, Zscan20, Erap1, Smim1, Myl12b, Mtrf1l, Tspan3, Iffo2, Slc38a10, Unc13d, Mbd1, Tmem278, Flad1, Lrrc56, Acp1, Zfp236, Serpinc1, Ercc5,
B4gat1, 2510002D24Rik, Zbtb6, Gdf15, Sec61b, Ppfibp2, Anp32e, Zdhhc18, Rangrf, Ezh1, Dnajc30, Plpp1, Chchd4, Selenoi, Usp46, Acp3, Psmd13, Eepd1, Qpctl, Pacc1, Serpini1, Gm45062, Gm7334, Slc30a9, Isg20l2,
Igf2bp2, Ankrd37, Ero1a, Dhdds, Gm14741, Ppat, Panx1, Il7r, Lrrc8a, Cisd1, Kremen2, Nceh1, Tmem140, Klhl32, Tcea1-ps1, Prl8a1, Bst1, Dusp23, Prps1, Bkgd, Mtln, Glis3, Vldlr, Tfeb, Nf1,
Ptgr1, Ppp2r5b, H3c14, Mcm10, Scd2, G430049J08Rik, Qpct, Lyst, Prdx1, Dusp6, Mrpl9, Fam98a, Atf7, Crcp, Ormdl1, Habp4, Sir2l1, Bms1, Abcf2, Mfap3l, Pgm2, Pisd-ps2, Asb4, Trp53inp1, Gk5,
Ctbp1, Dhx40, Slc36a4, Elp4, AW822252, Wrnip1, Ube2j2, F10, Pld1, Cdc37l1, Hdac7, Wdfy2, Npm1, Rcor3, 3110067C02Rik, Zfp958, Casd1, Pde5a, Nudt16, Ugp2, Yju2b, Tec, Myo19, Rpap2, Osbpl2,
Flrt2, Rnf215, Nadk2, Gins2, Filip1, Fos, Zw10, Fkbp2, Phospho2, Phf12, Hacd3, Xpo7, Faf2, Dcph1, Tmem138, Mettl15, Rubcn, 1500011B03Rik, Zfp947, Tspyl2, Tbl1xr1, Yae1d1, Ncald, Slx1b, Impa1,
AU040320, Tmem71, Ptcd2, Gm15446, Tusc1, Cmah, Ttll4, 2210408I21Rik, Hdlbp, Hsph1, Usp33, Cebpg, Ttpal, Tlk1, Gpr157, Arsb, Cdc7, Spg11, Pisd-ps1, Arfip1, Nr2c2ap, Zc3h12d, Msto1, Hexim1, Rom1,
Tmem156, Haspin, Xrcc6, Gemin5, Opcml, Lamc2, Gm12346, Gtpbp8, Napepld, Ugdh, Il11ra1, Galnt2, Hyal1, Mastl, Cltc, Smarcal1, Fbxo46, Cep43, Kdm3a, Zfp689, Leprotl1, Cox20, Rnasel, mt-Nd4l, Prex1,
Slc22a4, Tmem41b, Btbd8, Setd7, Eif2ak1, Sap18, Per2, Bloc1s5, Sgsm2, Bnip3, Sord, Anapc5, Mettl8, Ankrd40, Ado, Gramd4, Cep97, Mindy1, Zfp597, Uchl1, Cdk4, Iftap, Nos2, Osbpl3, Ccng1

Study: GSE145950
